Set: Lopinavir_A-427
Species: Homo sapiens
Database: Harmonizome dataset Tahoe Therapeutics Tahoe 100M Perturbation Atlas
Description: Lopinavir perturbation in A-427 cell line (Tahoe Therapeutics)
Set type: drug perturbation
Association: gene-drug perturbation associations by differential expression of gene following drug perturbation
Measurement: gene expression by RNA-seq

Increased expression (100):
SERPINB2 SCD ERRFI1 MMP12 TPI1 RPS12 AREG SMURF2 TMSB10 RPL3 EIF1 EEF1A1 EIF4A2 RPSA HERC4 ANXA1 MYH9 RAB10 RPS27A EIF4B BIRC2 RPL26 NPM1 RPL4 PPP6R3
HNRNPA2B1 FGFR1 RPL19 TAF15 KDM3A MYL6 DYNC1H1 ATP2C1 RPS2 MARCHF6 TRPC4AP NAMPT HNRNPH1 PUM2 UBR4 RPS27 JMJD1C YWHAZ HSPA8 YTHDC1 PPP1R15A HNRNPA1 PPP4R1 NACA HNRNPH3
KLC1 HMGA2 SLC38A1 RPL11 WAC XPOT ZNF217 LRP6 NSD2 HUWE1 TPT1 PSMD2 RPS23 TRAPPC8 SETD5 SLMAP LOC112694756 RPS5 SNX27 DYRK1A ANKRD36 PLK2 RPS18 PLEC PITPNC1
DIP2B MEMO1 SPTAN1 NDUFV2 PTMA ZEB1 RPL36A ABI1 RBM39 FNDC3B USP9X STARD4 EIF4A1 SPAG9 RPS8 UBR5 TMEM41B FAT1 RAB3GAP1 CEP192 MACF1 LRPPRC EEF2 NCKAP1 NCEH1

Decreased expression (100):
- SEMA3A (semaphorin 3A)
- HSP90AA1 (heat shock protein 90 alpha family class A member 1)
- NLGN1 (neuroligin 1)
- PCDH7 (protocadherin 7)
- ROBO2 (roundabout guidance receptor 2)
- ERBB4 (erb-b2 receptor tyrosine kinase 4)
- GAPDH (glyceraldehyde-3-phosphate dehydrogenase)
- VIM (vimentin)
- DST (dystonin)
- HMGA1 (high mobility group AT-hook 1)
- DPYD (dihydropyrimidine dehydrogenase)
- PDE4D (phosphodiesterase 4D)
- PCBP2 (poly(rC) binding protein 2)
- PFN1 (profilin 1)
- LRRTM4 (leucine rich repeat transmembrane neuronal 4)
- POTEF (POTE ankyrin domain family member F)
- SMC4 (structural maintenance of chromosomes 4)
- ZBTB20 (zinc finger and BTB domain containing 20)
- ADGRG6 (adhesion G protein-coupled receptor G6)
- ZNF804A (zinc finger protein 804A)
- SLC38A2 (solute carrier family 38 member 2)
- CRISPLD1 (cysteine rich secretory protein LCCL domain containing 1)
- BIRC3 (baculoviral IAP repeat containing 3)
- TENM3 (teneurin transmembrane protein 3)
- ATP5F1B (ATP synthase F1 subunit beta)
- USP34 (ubiquitin specific peptidase 34)
- HSPD1 (heat shock protein family D (Hsp60) member 1)
- CCND1 (cyclin D1)
- BIRC6 (baculoviral IAP repeat containing 6)
- CELF2 (CUGBP Elav-like family member 2)
- TEAD1 (TEA domain transcription factor 1)
- RERE (arginine-glutamic acid dipeptide repeats)
- POLR2A (RNA polymerase II subunit A)
- SEC62 (SEC62 preprotein translocation factor)
- TMBIM6 (transmembrane BAX inhibitor motif containing 6)
- TUBA1B (tubulin alpha 1b)
- CCT6A (chaperonin containing TCP1 subunit 6A)
- GARS1 (glycyl-tRNA synthetase 1)
- UAP1 (UDP-N-acetylglucosamine pyrophosphorylase 1)
- MDM2 (MDM2 proto-oncogene)
- UBE2E2 (ubiquitin conjugating enzyme E2 E2)
- RIMS2 (regulating synaptic membrane exocytosis 2)
- SMYD3 (SET and MYND domain containing 3)
- NEGR1 (neuronal growth regulator 1)
- TOP2A (DNA topoisomerase II alpha)
- HELLS (helicase, lymphoid specific)
- ANKS1B (ankyrin repeat and sterile alpha motif domain containing 1B)
- LDHB (lactate dehydrogenase B)
- HSPA9 (heat shock protein family A (Hsp70) member 9)
- CCN2 (cellular communication network factor 2)
- TIGAR (TP53 induced glycolysis regulatory phosphatase)
- CBX3 (chromobox 3)
- REV3L (REV3 like, DNA directed polymerase zeta catalytic subunit)
- KRR1 (KRR1 small subunit processome component)
- RASAL2 (RAS protein activator like 2)
- IFIH1 (interferon induced with helicase C domain 1)
- BPTF (bromodomain PHD finger transcription factor)
- IMMP2L (inner mitochondrial membrane peptidase subunit 2)
- LRBA (LPS responsive beige-like anchor protein)
- FSTL5 (follistatin like 5)
- SMCHD1 (structural maintenance of chromosomes flexible hinge domain containing 1)
- DDX17 (DEAD-box helicase 17)
- U2SURP (U2 snRNP associated SURP domain containing)
- DDX46 (DEAD-box helicase 46)
- SPIDR (scaffold protein involved in DNA repair)
- CCSER1 (coiled-coil serine rich protein 1)
- PCM1 (pericentriolar material 1)
- ANKRD12 (ankyrin repeat domain 12)
- LDHA (lactate dehydrogenase A)
- SERBP1 (SERPINE1 mRNA binding protein 1)
- SYT1 (synaptotagmin 1)
- THSD7A (thrombospondin type 1 domain containing 7A)
- HSP90AB1 (heat shock protein 90 alpha family class B member 1)
- P4HB (prolyl 4-hydroxylase subunit beta)
- NRXN3 (neurexin 3)
- TXNRD1 (thioredoxin reductase 1)
- ZNF519 (zinc finger protein 519)
- LRRC23 (leucine rich repeat containing 23)
- SLC2A3 (solute carrier family 2 member 3)
- HSPB1 (heat shock protein family B (small) member 1)
- TBC1D5 (TBC1 domain family member 5)
- MPG (N-methylpurine DNA glycosylase)
- TOMM20 (translocase of outer mitochondrial membrane 20)
- KDM2A (lysine demethylase 2A)
- ROCK1 (Rho associated coiled-coil containing protein kinase 1)
- CCDC88A (coiled-coil and HOOK domain protein 88A)
- ERC1 (ELKS/RAB6-interacting/CAST family member 1)
- DDB2 (damage specific DNA binding protein 2)
- CALR (calreticulin)
- RABGAP1L (RAB GTPase activating protein 1 like)
- EHBP1 (EH domain binding protein 1)
- FCHSD2 (FCH and double SH3 domains 2)
- NBEAL1 (neurobeachin like 1)
- GNB4 (G protein subunit beta 4)
- RAD51AP1 (RAD51 associated protein 1)
- MAP4 (microtubule associated protein 4)
- SF3B2 (splicing factor 3b subunit 2)
- NHSL1 (NHS like 1)
- HMGB1 (high mobility group box 1)
- CDH12 (cadherin 12)
